CAV2
Homo sapiens, Harmonizome dataset LINCS L1000 CMAP CRISPR Knockout Consensus Signatures

caveolin 2. The protein encoded by this gene is a major component of the inner surface of caveolae, small invaginations of the plasma membrane, and is involved in essential cellular functions, including signal transduction, lipid metabolism, cellular growth control and apoptosis. This protein may function as a tumor suppressor. This gene and related family member (CAV1) are located next to each other on chromosome 7, and express colocalizing proteins that form a stable hetero-oligomeric complex. Alternatively spliced transcript variants encoding different isoforms have been identified for this gene. Additional isoforms resulting from the use of alternate in-frame translation initiation codons have also been described, and shown to have preferential localization in the cell (PMID:11238462). [provided by RefSeq, May 2011] (NCBI Entrez Gene Database, 858)

Link: https://ncbi.nlm.nih.gov/gene/858
Set type: gene perturbation
Association: gene-gene associations by differential expression of gene A following perturbation of gene B
Measurement: gene expression by L1000 assay

Increased expression (248):
ALDH1A1, NUDT9, CA2, ABLIM1, MAGEA3, MTUS1, FABP4, STXBP2, CXCL10, FABP5, CEACAM6, S100A9, LTF, CXCL9, TSPAN8, RGCC, LAMP3, SLC7A7, IL32, ANXA1, RALB, ID3, MALL, S100A8, VWF,
SLC16A1, TNFSF10, TM4SF1, GPRC5A, RGS5, ATF3, SFRP1, CHAC1, ID1, DNAJA3, DOCK9, GSTP1, RBMS1, S100P, DEPP1, XPO7, XIC, SLC4A4, ISG20, RAPGEF5, GIMAP4, SPARCL1, STOM, ITGA6, CPE,
CD40, CD93, KLK10, MT1E, AKR1B10, MT1G, CXCL11, BMP4, SPRED2, CAV1, GCH1, GJA1, CAV2, KRT18, CX3CL1, IRF1, HERPUD1, GOLM1, ADIRF, MT1HL1, SERPINB5, MGP, PI3, BTG2, C1QB,
C3, BEX1, ANXA3, BIRC3, ATP6V1C1, LMO2, ELL2, ARL14, TMEM135, C1QA, FZD5, ZFPM2, ELANE, TMBIM1, HSPD1, AGPS, GALNT7, SERPINA1, MT1M, DSG3, FXYD3, ARNT2, RPS26, SAT1, GBP1,
PLVAP, CNTN1, SIRPA, MAGEA12, PPARG, MT1H, SLC31A2, H2AC6, PEG3, ETHE1, DIPK1A, PRSS3, GPX2, IRS2, IL15RA, CEACAM1, LGALS3BP, SPRR3, FOXO1, H1-2, CSTA, CAPG, NDC1, IL15, SLC2A1,
CDKN1A, TNS1, KYNU, CFD, IFI27, AQP1, SERPINB9, PSAT1, SLC35G2, MECOM, MAGEA4, VSNL1, SYNPO, LY75, TGM2, KPNA4, RELB, FXYD5, LYZ, APOLD1, GCNT3, CLCA4, CYP27B1, PDE4B, CANX,
NOLC1, VLDLR, CFB, STAT6, CDH5, BEX4, SLC2A5, MT2A, WARS1, DHRS9, FLT1, MRPL18, RHOF, NT5E, ANOS1, SLC39A14, ETS2, MT1X, MARCKS, CD38, CLDN10, APOL2, AKAP12, ST6GAL1, PDE8B,
TP53I3, BTG1, WASF2, BMP2, ACVR1B, SELE, CCL8, ATP5PD, EPCAM, HSPA1A, ARHGEF3, NDFIP1, ABCG2, FA2H, GABPB1, AOC1, GBP2, CD53, ASAP1, HSPA4, GRK5, HBEGF, GIMAP6, CLIC2, H2BC5,
SLPI, RSL1D1, ARL4A, MT1F, C1orf54, EDN3, CCK, GM2A, NFKBIA, NLRP2, YIPF6, YWHAH, SERPINB4, AZIN1, TADA2A, LTA4H, NUDT4, HECA, PPA1, MAL, AKR1C3, IRF6, SPINK1, EEF1AKMT3, EFNA1,
HCCS, SAMD9, PLBD1, ZFP36L2, S1PR1, LXN, MPO, ANXA2, GPRC5B, LMO3, CREM, C7, ALDH7A1, RFTN1, MYO1B, MID1IP1, CPD, ERG, FMOD, TSPAN1, PLEK2, SST, ELMO1

Decreased expression (250):
DEGS1, TXLNA, MBOAT7, BPHL, NVL, RPS4Y1, KDM5D, ZIC1, TIMM22, GNAS, EIF1AY, IRX5, RNF167, HOXC10, PTP4A2, SPON2, PCP4, FCER1A, IFI6, LOXL1, TM7SF2, TSEN34, GET1, FBXO11, GPM6A,
IFITM2, MLPH, TMEM158, SCAF4, LDOC1, RAMP1, DDX3Y, IFITM3, HAL, TUBA1A, TGFBI, TRAPPC3, DACH1, GPR88, DUSP2, ECI2, TYRP1, SLC16A6, NUP210, DSP, CNPY3, SCGB2A2, KRT2, SLCO4C1, GALNT11,
CIT, LGR5, SLC47A1, HOXC6, ARG1, GUSBP3, ALDH4A1, CASP2, DSC1, BCHE, VTCN1, TNC, PHTF2, DKFZP586I1420, IL6R, CDH2, TBL1X, CRLF1, IGFBP1, MAP9, MMP1, AKR7A2, F12, POLR2L, ZBTB20,
DDAH1, HMGN4, THBS1, ESR1, PHYH, ANKRD11, HPR, PDLIM3, ZNF329, F2R, PIK3R1, NOTCH2NLA, ANPEP, CPS1, NUTF2, ZNF160, ZNF91, NPIPB3, MLF1, GBE1, ITGBL1, FGFR1, DCAF16, SHOX2, ATP5F1E,
LY6E, LSM2, ASGR2, SLC25A11, TSPAN4, LGR4, CAMK1, HAS2, SERPIND1, SULT2A1, HNRNPL, SLC37A4, PLAT, SDC1, CD9, ATP8B1, SPOCK1, PDE4DIP, PTGES, GGCT, CEL, SSX2IP, PDPK1, HLA-DQA1, REPIN1,
SKIC2, SLC2A4RG, C6orf62, TRIM8, LCE2B, TGFB1I1, PRRC2A, RBM3, ABHD2, CSK, SRPX, NAPA, CLDN3, ITIH1, DHFR, USP9Y, IFITM1, GAMT, COPS7A, ABCA2, RORA, CALML5, AKR7A3, PDGFRA, ARHGAP22,
ALDH8A1, PROC, MPHOSPH9, XYLT1, CBX3, KLKB1, TMEM63A, BPIFA1, ANXA6, CD300A, SLC25A4, THAP12, NSMF, CAMK2B, PIMREG, ARPC4, NPC2, DPYSL2, RTN2, ATP6V0E2, OSBPL8, PPP1R14B, G6PC1, MBL2, PTGS2,
S100PBP, SMC5, GAS2, LITAF, PRR11, P4HA1, CCDC28B, CBFA2T3, APMAP, DSE, ADAM9, LRRC15, UBR7, TTC38, PIPOX, DSN1, TFPT, MAD1L1, EML3, PAH, AKR1D1, CGA, SEC23A, CD244, PLCB1,
HAUS2, FUT8, PLCB3, KCNN2, RXRA, IFI44L, EIF4E2, P4HTM, FST, GRAMD4, GLO1, PPBP, CDK2AP1, ANKRD10, NAV2, CTBP1, GNMT, CLEC1B, NFIC, AKR1B1, SLC27A5, PECR, LORICRIN, NINJ2, CYP2C8,
GFOD3P, METRN, HTRA1, UGT2B15, SIKE1, ATP5ME, SLC34A1, IRF7, TAF11, TPSAB1, SEC16A, MAMLD1, SIRT3, NUCKS1, ARMCX6, TARDBP, PDLIM5, THBS2, MARCKSL1, TSPOAP1, PKM, MYBL1, ANXA9, SDS, HPN
